# Oxaprozin_NCI-H2030

Organism: Homo sapiens
Source: Harmonizome dataset Tahoe Therapeutics Tahoe 100M Perturbation Atlas
Set type: drug perturbation
Association: gene-drug perturbation associations by differential expression of gene following drug perturbation
Measurement: gene expression by RNA-seq

Oxaprozin perturbation in NCI-H2030 cell line (Tahoe Therapeutics)

Increased expression (100):
- PPP3CA (protein phosphatase 3 catalytic subunit alpha)
- TXNRD1 (thioredoxin reductase 1)
- GRAMD1B (GRAM domain containing 1B)
- SLC2A3 (solute carrier family 2 member 3)
- AKAP12 (A-kinase anchoring protein 12)
- WDR43 (WD repeat domain 43)
- ITGB1 (integrin subunit beta 1)
- PABPC1 (poly(A) binding protein cytoplasmic 1)
- PPP2R2A (protein phosphatase 2 regulatory subunit Balpha)
- HSP90AA1 (heat shock protein 90 alpha family class A member 1)
- TPD52 (tumor protein D52)
- RBM39 (RNA binding motif protein 39)
- ZFAND3 (zinc finger AN1-type containing 3)
- ERO1A (endoplasmic reticulum oxidoreductase 1 alpha)
- USP3 (ubiquitin specific peptidase 3)
- GPRC5A (G protein-coupled receptor class C group 5 member A)
- HSP90AB1 (heat shock protein 90 alpha family class B member 1)
- NEDD4L (NEDD4 like E3 ubiquitin protein ligase)
- TM4SF1 (transmembrane 4 L six family member 1)
- RTN4 (reticulon 4)
- ERBIN (erbb2 interacting protein)
- SEMA3C (semaphorin 3C)
- PLOD2 (procollagen-lysine,2-oxoglutarate 5-dioxygenase 2)
- CHN1 (chimerin 1)
- YME1L1 (YME1 like 1 ATPase)
- TBL1XR1 (TBL1X/Y related 1)
- YWHAZ (tyrosine 3-monooxygenase/tryptophan 5-monooxygenase activation protein zeta)
- PAWR (pro-apoptotic WT1 regulator)
- RBM25 (RNA binding motif protein 25)
- YBX3 (Y-box binding protein 3)
- VMP1 (vacuole membrane protein 1)
- RBPJ (recombination signal binding protein for immunoglobulin kappa J region)
- ERRFI1 (ERBB receptor feedback inhibitor 1)
- TPM3 (tropomyosin 3)
- MLLT10 (MLLT10 histone lysine methyltransferase DOT1L cofactor)
- FAM168A (family with sequence similarity 168 member A)
- CRIM1 (cysteine rich transmembrane BMP regulator 1)
- PRKDC (protein kinase, DNA-activated, catalytic subunit)
- PTK2 (protein tyrosine kinase 2)
- HNRNPU (heterogeneous nuclear ribonucleoprotein U)
- NPM1 (nucleophosmin 1)
- BNIP3L (BCL2 interacting protein 3 like)
- UGCG (UDP-glucose ceramide glucosyltransferase)
- NAMPT (nicotinamide phosphoribosyltransferase)
- RICTOR (RPTOR independent companion of MTOR complex 2)
- KHDC4 (KH domain containing 4, pre-mRNA splicing factor)
- PSMD14 (proteasome 26S subunit, non-ATPase 14)
- PFDN2 (prefoldin subunit 2)
- NOP58 (NOP58 ribonucleoprotein)
- TPX2 (TPX2 microtubule nucleation factor)
- MEMO1 (mediator of cell motility 1)
- EIF3H (eukaryotic translation initiation factor 3 subunit H)
- ECT2 (epithelial cell transforming 2)
- PDIA6 (protein disulfide isomerase family A member 6)
- RASAL2 (RAS protein activator like 2)
- RPS4Y1 (ribosomal protein S4 Y-linked 1)
- PITPNB (phosphatidylinositol transfer protein beta)
- RHEB (Ras homolog, mTORC1 binding)
- MORF4L1 (mortality factor 4 like 1)
- AP2B1 (adaptor related protein complex 2 subunit beta 1)
- INO80 (INO80 complex ATPase subunit)
- HSPA9 (heat shock protein family A (Hsp70) member 9)
- HYCC2 (hyccin PI4KA lipid kinase complex subunit 2)
- DHX15 (DEAH-box helicase 15)
- NUP58 (nucleoporin 58)
- FMNL2 (formin like 2)
- SYNCRIP (synaptotagmin binding cytoplasmic RNA interacting protein)
- AFTPH (aftiphilin)
- MATR3 (matrin 3)
- RHOA (ras homolog family member A)
- ETS1 (ETS proto-oncogene 1, transcription factor)
- RAD21 (RAD21 cohesin complex component)
- CYRIB (CYFIP related Rac1 interactor B)
- PLS3 (plastin 3)
- ANKRD28 (ankyrin repeat domain 28)
- KLF6 (KLF transcription factor 6)
- YWHAE (tyrosine 3-monooxygenase/tryptophan 5-monooxygenase activation protein epsilon)
- NCEH1 (neutral cholesterol ester hydrolase 1)
- FGB (fibrinogen beta chain)
- CTNNA1 (catenin alpha 1)
- MARCHF6 (membrane associated ring-CH-type finger 6)
- RBM8A (RNA binding motif protein 8A)
- SMURF2 (SMAD specific E3 ubiquitin protein ligase 2)
- MTF2 (metal response element binding transcription factor 2)
- CASC3 (CASC3 exon junction complex subunit)
- UBR5 (ubiquitin protein ligase E3 component n-recognin 5)
- BCLAF1 (BCL2 associated transcription factor 1)
- NOL10 (nucleolar protein 10)
- CTNNB1 (catenin beta 1)
- MKLN1 (muskelin 1)
- ABI1 (abl interactor 1)
- ILF2 (interleukin enhancer binding factor 2)
- PUM1 (pumilio RNA binding family member 1)
- MAP4K5 (mitogen-activated protein kinase kinase kinase kinase 5)
- GTPBP4 (GTP binding protein 4)
- SLC38A1 (solute carrier family 38 member 1)
- MRTFA (myocardin related transcription factor A)
- TMEM123 (transmembrane protein 123)
- ADAM9 (ADAM metallopeptidase domain 9)
- QKI (QKI, KH domain containing RNA binding)

Decreased expression (100):
- MT2A (metallothionein 2A)
- ROBO2 (roundabout guidance receptor 2)
- PITPNC1 (phosphatidylinositol transfer protein cytoplasmic 1)
- PDE4D (phosphodiesterase 4D)
- RPL23 (ribosomal protein L23)
- RAD51B (RAD51 paralog B)
- RPLP1 (ribosomal protein lateral stalk subunit P1)
- FTL (ferritin light chain)
- SMOC1 (SPARC related modular calcium binding 1)
- KYNU (kynureninase)
- TMSB10 (thymosin beta 10)
- RPS8 (ribosomal protein S8)
- NNMT (nicotinamide N-methyltransferase)
- CXCL8 (C-X-C motif chemokine ligand 8)
- WWOX (WW domain containing oxidoreductase)
- RPS19 (ribosomal protein S19)
- RPL31 (ribosomal protein L31)
- VIM (vimentin)
- FTH1 (ferritin heavy chain 1)
- EIF1 (eukaryotic translation initiation factor 1)
- IMMP2L (inner mitochondrial membrane peptidase subunit 2)
- RPS25 (ribosomal protein S25)
- HLA-B (major histocompatibility complex, class I, B)
- RPL9 (ribosomal protein L9)
- EXOC6B (exocyst complex component 6B)
- HIVEP2 (HIVEP zinc finger 2)
- RPL19 (ribosomal protein L19)
- INTS6 (integrator complex subunit 6)
- SHANK2 (SH3 and multiple ankyrin repeat domains 2)
- SAMD4A (sterile alpha motif domain containing 4A)
- SOD2 (superoxide dismutase 2)
- COXFA4L3 (cytochrome c oxidase associated subunit FA4L3)
- BIRC3 (baculoviral IAP repeat containing 3)
- TPT1 (tumor protein, translationally-controlled 1)
- ATXN1 (ataxin 1)
- RPL35A (ribosomal protein L35a)
- GOLGB1 (golgin B1)
- PM20D1 (peptidase M20 domain containing 1)
- PCNX4 (pecanex 4)
- RPS20 (ribosomal protein S20)
- ARIH1 (ariadne RBR E3 ubiquitin protein ligase 1)
- ALCAM (activated leukocyte cell adhesion molecule)
- PARD3B (par-3 family cell polarity regulator beta)
- ZSWIM6 (zinc finger SWIM-type containing 6)
- DHRSX (dehydrogenase/reductase X-linked)
- LRMDA (leucine rich melanocyte differentiation associated)
- AKAP9 (A-kinase anchoring protein 9)
- BICC1 (BicC family RNA binding protein 1)
- CCDC88A (coiled-coil and HOOK domain protein 88A)
- HMGA2 (high mobility group AT-hook 2)
- PSMA7 (proteasome 20S subunit alpha 7)
- S100A10 (S100 calcium binding protein A10)
- NF1 (neurofibromin 1)
- ASPH (aspartate beta-hydroxylase)
- BCAS3 (BCAS3 microtubule associated cell migration factor)
- RPS17 (ribosomal protein S17)
- RPL28 (ribosomal protein L28)
- MORF4L2 (mortality factor 4 like 2)
- CYP1B1 (cytochrome P450 family 1 subfamily B member 1)
- RACK1 (receptor for activated C kinase 1)
- KCNMA1 (potassium calcium-activated channel subfamily M alpha 1)
- LDHA (lactate dehydrogenase A)
- GLIS3 (GLIS family zinc finger 3)
- PATJ (PATJ crumbs cell polarity complex component)
- CCL5 (C-C motif chemokine ligand 5)
- CCL2 (C-C motif chemokine ligand 2)
- AGAP1 (ArfGAP with GTPase domain, ankyrin repeat and PH domain 1)
- RPL34 (ribosomal protein L34)
- SPDYA (speedy/RINGO cell cycle regulator family member A)
- RPL37A (ribosomal protein L37a)
- ANKRD12 (ankyrin repeat domain 12)
- NEBL (nebulette)
- NHSL1 (NHS like 1)
- MBD5 (methyl-CpG binding domain protein 5)
- RFX3 (regulatory factor X3)
- TAS2R14 (taste 2 receptor member 14)
- EFNA5 (ephrin A5)
- SLC9A1 (solute carrier family 9 member A1)
- TRAPPC9 (trafficking protein particle complex subunit 9)
- KANSL1L (KAT8 regulatory NSL complex subunit 1 like)
- EHBP1 (EH domain binding protein 1)
- RPL36 (ribosomal protein L36)
- TRIP11 (thyroid hormone receptor interactor 11)
- TFPI (tissue factor pathway inhibitor)
- RPL36AL (ribosomal protein L36a like)
- GBE1 (1,4-alpha-glucan branching enzyme 1)
- USP34 (ubiquitin specific peptidase 34)
- FAM177A1 (family with sequence similarity 177 member A1)
- SNX14 (sorting nexin 14)
- LOC102724023 (glutamine amidotransferase class 1 domain containing 3B)
- RALGAPA1 (Ral GTPase activating protein catalytic subunit alpha 1)
- CDK13 (cyclin dependent kinase 13)
- ACTN1 (actinin alpha 1)
- STK17A (serine/threonine kinase 17a)
- UBB (ubiquitin B)
- EGFR (epidermal growth factor receptor)
- RPL37 (ribosomal protein L37)
- TPM1 (tropomyosin 1)
- PTPRM (protein tyrosine phosphatase receptor type M)
- CALM1 (calmodulin 1)
